Organism: Homo sapiens
Source: Harmonizome dataset CMAP Signatures of Differentially Expressed Genes for Small Molecules
Set type: small molecule perturbation
Association: gene-small molecule associations by differential expression of gene following small molecule perturbation
Measurement: gene expression by microarray

Increased expression (99):
- AAK1 (AP2 associated kinase 1)
- AGR2 (anterior gradient 2, protein disulphide isomerase family member)
- ALK (ALK receptor tyrosine kinase)
- ANK1 (ankyrin 1)
- AP4E1 (adaptor related protein complex 4 subunit epsilon 1)
- APOL3 (apolipoprotein L3)
- ASPH (aspartate beta-hydroxylase)
- ATP9A (ATPase phospholipid transporting 9A)
- BBC3 (BCL2 binding component 3)
- BICC1 (BicC family RNA binding protein 1)
- BLTP1 (bridge-like lipid transfer protein family member 1)
- BRF1 (BRF1 general transcription factor IIIB subunit)
- BTC (betacellulin)
- CD24 (CD24 molecule)
- CEACAM3 (CEA cell adhesion molecule 3)
- CENPO (centromere protein O)
- CHI3L1 (chitinase 3 like 1)
- CNNM1 (cyclin and CBS domain divalent metal cation transport mediator 1)
- CRY2 (cryptochrome circadian regulator 2)
- CSPG4 (chondroitin sulfate proteoglycan 4)
- CYP2J2 (cytochrome P450 family 2 subfamily J member 2)
- CYP7B1 (cytochrome P450 family 7 subfamily B member 1)
- DCN (decorin)
- DHX34 (DExH-box helicase 34)
- DOCK1 (dedicator of cytokinesis 1)
- E2F5 (E2F transcription factor 5)
- EFNB2 (ephrin B2)
- EFNB3 (ephrin B3)
- EMID1 (EMI domain containing 1)
- F7 (coagulation factor VII)
- FAIM2 (Fas apoptotic inhibitory molecule 2)
- FBLN1 (fibulin 1)
- FLJ11292
- FOXC1 (forkhead box C1)
- FOXO1 (forkhead box O1)
- FOXO4 (forkhead box O4)
- GCGR (glucagon receptor)
- GLI1 (GLI family zinc finger 1)
- GLI2 (GLI family zinc finger 2)
- GLP1R (glucagon like peptide 1 receptor)
- GNAO1 (G protein subunit alpha o1)
- GSDME (gasdermin E)
- HCFC1 (host cell factor C1)
- HFE (homeostatic iron regulator)
- HLA-DPB1 (major histocompatibility complex, class II, DP beta 1)
- HROB (homologous recombination factor with OB-fold)
- IDS (iduronate 2-sulfatase)
- IGHG1 (immunoglobulin heavy constant gamma 1 (G1m marker))
- ITGB3 (integrin subunit beta 3)
- KLK5 (kallikrein related peptidase 5)
- KRIT1 (KRIT1 ankyrin repeat containing)
- LAMA4 (laminin subunit alpha 4)
- LTBP2 (latent transforming growth factor beta binding protein 2)
- MARCKS (myristoylated alanine rich protein kinase C substrate)
- MB (myoglobin)
- MCAM (melanoma cell adhesion molecule)
- MMP10 (matrix metallopeptidase 10)
- MRTFB (myocardin related transcription factor B)
- MTHFR (methylenetetrahydrofolate reductase)
- MYO6 (myosin VI)
- NCAM1 (neural cell adhesion molecule 1)
- NFATC1 (nuclear factor of activated T cells 1)
- NOL3 (nucleolar protein 3)
- PAPSS2 (3'-phosphoadenosine 5'-phosphosulfate synthase 2)
- PBX2 (PBX homeobox 2)
- PDE4DIP (phosphodiesterase 4D interacting protein)
- PIN1P1 (peptidylprolyl cis/trans isomerase, NIMA-interacting 1 pseudogene 1)
- PLEKHM1 (pleckstrin homology and RUN domain containing M1)
- PLSCR3 (phospholipid scramblase 3)
- PORCN (porcupine O-acyltransferase)
- PPP1R1A (protein phosphatase 1 regulatory inhibitor subunit 1A)
- PROX1 (prospero homeobox 1)
- RBBP9 (RB binding protein 9, serine hydrolase)
- RBFOX1 (RNA binding fox-1 homolog 1)
- RECQL5 (RecQ like helicase 5)
- SEC14L5 (SEC14 like lipid binding 5)
- SLC12A7 (solute carrier family 12 member 7)
- SLC15A1 (solute carrier family 15 member 1)
- SLC16A2 (solute carrier family 16 member 2)
- SLC17A2 (solute carrier family 17 member 2)
- SLC17A7 (solute carrier family 17 member 7)
- SLC34A2 (solute carrier family 34 member 2)
- SLC7A8 (solute carrier family 7 member 8)
- STOML1 (stomatin like 1)
- STYK1 (STY kinase 1)
- TANC2 (tetratricopeptide repeat, ankyrin repeat and coiled-coil containing 2)
- TMCC2 (transmembrane and coiled-coil domain family 2)
- TMPRSS15 (transmembrane serine protease 15)
- TMT1A (thiol methyltransferase 1A)
- TNFRSF17 (TNF receptor superfamily member 17)
- TTC12 (tetratricopeptide repeat domain 12)
- TUBB2B (tubulin beta 2B class IIb)
- WSCD1 (WSC domain sialate O sulfotransferase 1)
- XYLB (xylulokinase)
- ZC3H7B (zinc finger CCCH-type containing 7B)
- ZFP64 (ZFP64 zinc finger protein)
- ZNF165 (zinc finger protein 165)
- ZNF76 (zinc finger protein 76)
- ZNRF4 (zinc and ring finger 4)

Decreased expression (97):
- ACAD10 (acyl-CoA dehydrogenase family member 10)
- ACADS (acyl-CoA dehydrogenase short chain)
- ACTR3B (actin related protein 3B)
- AEN (apoptosis enhancing nuclease)
- ALOX12 (arachidonate 12-lipoxygenase, 12S type)
- AMDHD2 (amidohydrolase domain containing 2)
- ANKRD55 (ankyrin repeat domain 55)
- ARG1 (arginase 1)
- ARMC7 (armadillo repeat containing 7)
- ASB6 (ankyrin repeat and SOCS box containing 6)
- ATAT1 (alpha tubulin acetyltransferase 1)
- BMI1 (BMI1 proto-oncogene, polycomb ring finger)
- BTBD18 (BTB domain containing 18)
- C3 (complement C3)
- CABP2 (calcium binding protein 2)
- CDH10 (cadherin 10)
- CDON (cell adhesion associated, oncogene regulated)
- CDR2L (cerebellar degeneration related protein 2 like)
- CHML (CHM like Rab escort protein)
- COL19A1 (collagen type XIX alpha 1 chain)
- CRELD1 (CRELD disulfide isomerase 1)
- CXCR2 (C-X-C motif chemokine receptor 2)
- CYP27B1 (cytochrome P450 family 27 subfamily B member 1)
- DNAJC17 (DnaJ heat shock protein family (Hsp40) member C17)
- DSE (dermatan sulfate epimerase)
- DYM (dymeclin)
- EFNA3 (ephrin A3)
- FAM204A (family with sequence similarity 204 member A)
- FBXL15 (F-box and leucine rich repeat protein 15)
- FBXL7 (F-box and leucine rich repeat protein 7)
- FRMPD1 (FERM and PDZ domain containing 1)
- GAR1 (GAR1 ribonucleoprotein)
- H2AC11 (H2A clustered histone 11)
- HECTD4 (HECT domain E3 ubiquitin protein ligase 4)
- HYAL3 (hyaluronidase 3)
- IFT140 (intraflagellar transport 140)
- INF2 (inverted formin 2)
- INO80D (INO80 complex subunit D)
- INPP5E (inositol polyphosphate-5-phosphatase E)
- KANSL1L (KAT8 regulatory NSL complex subunit 1 like)
- KAT2A (lysine acetyltransferase 2A)
- KMT5A (lysine methyltransferase 5A)
- LHFPL6 (LHFPL tetraspan subfamily member 6)
- LPCAT3 (lysophosphatidylcholine acyltransferase 3)
- LRRC41 (leucine rich repeat containing 41)
- LRRK1 (leucine rich repeat kinase 1)
- LSM14B (LSM family member 14B)
- MBTD1 (mbt domain containing 1)
- MCRS1 (microspherule protein 1)
- MED24 (mediator complex subunit 24)
- MEGF8 (multiple EGF like domains 8)
- MICAL3 (microtubule associated monooxygenase, calponin and LIM domain containing 3)
- MLPH (melanophilin)
- MOCS3 (molybdenum cofactor synthesis 3)
- MRAS (muscle RAS oncogene homolog)
- MYL12B (myosin light chain 12B)
- NDUFAF7 (NADH:ubiquinone oxidoreductase complex assembly factor 7)
- NXF2 (nuclear RNA export factor 2)
- OLAH (oleoyl-ACP hydrolase)
- PADI2 (peptidyl arginine deiminase 2)
- PGGT1B (protein geranylgeranyltransferase type I subunit beta)
- PIP (prolactin induced protein)
- PIR (pirin)
- PJA1 (praja ring finger ubiquitin ligase 1)
- PLA2G12A (phospholipase A2 group XIIA)
- PLS1 (plastin 1)
- POLR1F (RNA polymerase I subunit F)
- POMZP3 (POM121 and ZP3 fusion)
- PPT2 (palmitoyl-protein thioesterase 2)
- PRKAB2 (protein kinase AMP-activated non-catalytic subunit beta 2)
- PWAR5 (Prader Willi/Angelman region RNA 5)
- QTRT1 (queuine tRNA-ribosyltransferase catalytic subunit 1)
- RAPSN (receptor associated protein of the synapse)
- RBM28 (RNA binding motif protein 28)
- RIN2 (Ras and Rab interactor 2)
- RNF122 (ring finger protein 122)
- RPL23AP7 (ribosomal protein L23a pseudogene 7)
- SERINC5 (serine incorporator 5)
- SGTA (small glutamine rich tetratricopeptide repeat co-chaperone alpha)
- SLC16A6 (solute carrier family 16 member 6)
- SLC44A1 (solute carrier family 44 member 1)
- SLFN12 (schlafen family member 12)
- SNX16 (sorting nexin 16)
- SPRING1 (SREBF pathway regulator in golgi 1)
- STAT5A (signal transducer and activator of transcription 5A)
- TAS2R10 (taste 2 receptor member 10)
- TRMT9B (tRNA methyltransferase 9B (putative))
- TRPV1 (transient receptor potential cation channel subfamily V member 1)
- TSPAN13 (tetraspanin 13)
- VILL (villin like)
- VPS37B (VPS37B subunit of ESCRT-I)
- XAB2 (XPA binding protein 2)
- ZNF230 (zinc finger protein 230)
- ZNF254 (zinc finger protein 254)
- ZNF552 (zinc finger protein 552)
- ZNF787 (zinc finger protein 787)
- ZSCAN26 (zinc finger and SCAN domain containing 26)

Gene list: phenazopyridine-2537
